Organism: Rattus norvegicus
Source: Enrichr library DrugMatrix
Set type: genes differentially expressed in rat or human cells and tissues after a compound
Resource: https://ntp.niehs.nih.gov/drugmatrix/

Up-regulated or higher (269):
A2m, Acadm, Acsm2, Adam15, Adh1c, Adora3, Adra1b, Adtrp, Aif1, Akr1c14, Alpk3, Ammecr1l, Anapc2, Anp32e, Ap2m1, Apcs, Apoe, Asic3, Asxl1, Atp5f1a, Atp5mc2, Atp5mc3, Atp5po, Atp6ap2, Atp6v1c1,
Avpr1a, Babam2, Banf1, Bet1, C1h11orf58, C1qbp, C4bpb, C8b, Calm2, Capn15, Capn9, Cbr4, Ccng1, Cd302, Cd63, Cdc42, Cdo1, Ces1c, Chst10, Cisd1, Clk4, Cmc1, Cops4, Cops9, Cox5a,
Cox7b, Cpb2, Cpq, Ctbp1, Ctsc, Ctsf, Ctsl, Ctss, Cxcl1, Cyb5a, Cyp1a1, Cyp1a2, Cyp2c6, Cyp2e1, Dapk1, Ddx24, Dpys, Dram2, Dusp2, Ebp, Echs1, Eef1b2, Eif3h, Emc3, Enpp2,
Ephx2, Faap24, Fbxw5, Fcna, Fgb, Fh, Fmo1, Foxa3, Fth1, Gck, Ghdc, Gldc, Glod5, Gsta2, Gstm1, Gtf2b, Hao2, Hmga2, Hmgcr, Hp, Hspa8, Hspg2, Ibsp, Idi1, Inhbe,
Itih3, Itih4, Itm2c, Jtb, Kansl2, Kat2b, Katnbl1, Kcna2, Pnp, Kmt2b, Kynu, Ldha, Leng9, Lsm5, Lypla2, Mat1a, Mat2b, Mbl1, Mcee, Mgat3, Mgst1, Mllt6, Mmp2, Mpc1, Mrpl17,
Mrps12, Mrps16, Mrps5, Mrps7, Mtarc2, Myd88, Nap1l4, Naxd, Naxe, Ncl-ps1, Ndufaf8, Ndufb10, Ndufb11, Ndufb5, Ndufb8, Nipsnap1, Nit1, Nit2, Nlgn2, Npc2, Nudt21, Nupr1, Olig1, Ostf1, P2rx2,
Pabir1, Pacc1, Papss1, Papss2, Pbld1, Pccb, Pcna, Pdia4, Pdia5, Pecr, Pgam1, Pgap6, Pgrmc1, Phb2, Phpt1, Pip5k1c, Pkd2, Pkn3, Pld2, Plekhf2, Pmvk, Pola2, Polg2, Pon1, Popdc2,
Ppm1f, Ppp4r3a, Prdx1, Prodh2, Prpsap2, Psma5, Psmc1, Psmd11, Psmg1, Ptgr1, Ptpn7, Rab38, Rack1, Rai14, Rarres2, Rbm25l1, Rbm8a, RGD1561181, RGD1564906, RGD1565157, Rheb, Rida, Rmnd5a, Rnd2, Rpl10,
Rpl23, Rpl6, Rps15, Rps19, Rps20, Rps3a, Rps6, Rps8, Rraga, Sars1, Sccpdh, Scn4a, Sdc2, Sdf2l1, Sec11a, Selenbp1, Septin5, Serp1, Serpina10, Serpina11, Serpina3c, Serpina3n, Serpini2, Sh2b1, Shmt2,
Slc10a1, Slc25a20, Slc2a2, Slc37a4, Slk, Smco4, Snrpel1, Sod1, Spcs3, Spon2, Spp2, Srek1ip1, St3gal6, Stx1b, Sub1, SULT1C1, Sult2a1, Tacr1, Tcp1, Thada, Timm13, Timm23, Tln2, Tmed10, Tmem126a,
Tmem176a, Tmem256, Tnf, Tnfsf12, Trnt1, Tubb4b, Tyrobp, Ugdh, Urah, Use1, Usp2, Usp3, Vdac2, Vps29, Vps51, Xirp1, Xpo7, Ywhag, Zfand6

Down-regulated or lower (331):
Aadat, Abcb11, Abcc6, Abhd14b, Acaa1b, Acaa2, Acadl, Acadvl, Acat1, Acly, Acox1, Acox2, Acp2, Acsl1, Acsl4, Acta2, Adamts1, Adh4, Adhfe1, Auh, Agt, Aifm1, Akap4, Akr1a1, Akr1d1,
Akr7a3, Alas1, Alb, Aldh3a2, Aldh6a1, Amfr, Ang, Anp32a, Apoa1, Apoa2, Apoa5, Apoc1, Arf4, Arf5, Arl8a, As3mt, Asgr2, Tat, Atp5f1c, Atp5f1d, Atp5mc1, Atp5pb, Atp6v1f, Azgp1, Bach1,
Bckdhb, Bkgd, Bnip3l, Bsg, Btbd2, Btf3, C2, C3, C4bpa, C5l1, Ca3, Cbs, Cd74, Cdc50a, Cdh1, Cdv3l1, Cebpa, Cela1, Chdh, Churc1, Cib1, Cib2, Cideb, Clec4f, Clpx,
Clta, Clu, Cmbl, Cmpk1, Col18a1, Comt, Cp, Cpt1a, Creg1, Crot, Crym, Csad, Csrp1, Cth, Cxcl12, Cxxc5, Cycs, Cyp2a2, Cyp2c11, Cyp2c22, Cyp3a18, Cyp3a23-3a1, Cyp4f6, Cyp51, Cyp7a1,
Cyp8b1, Ddc, Ddx6, Decr1, Depp1, Dhrs1, Dhrs3, Dhtkd1, Dmgdh, Dnaja2, Dnajc3, Dpyd, Dusp7, Eef2, Ehhadh, Enpp3, Ephx1, Etfb, Ethe1, F10, Fabp1, Fabp7, Fam98a, Fbp1, Fbxo9,
Fetub, Fmo5, Ftcd, Furin, Fzd5, G0s2, G6pc1, Gabarap, Gadd45a, Gatad1, Gc, Gcgr, Gch1, Gclc, Gclm, Gda, Gdi2, Gfm1, Gjb1, Gk, Gls2, Gnb1, Gnmt, Grhpr, Grpel1,
Guk1, Haao, Hacl1, Hadhb, Hand1, Havcr1, Hectd1, Helz2, Hhex, Hnrnpk, Hprt1, Hrg, Hsd17b10, Hsd17b2, HSD3B, Hspa5, Id2, Ier2, Ifrd1, Insig2, Irf2bpl, Isca2, Kdelr2, Khk, Kmo,
Lamp2, Lamtor2, Lcat, Ldhal1, Lgals8, Lipc, LOC120101643, LOC120102456, LOC302085, LOC685548, Lrp1, Lrpap1, Lsr, Macrod1, Map2k5, Marchf6, Mdh2, Mfn2, Mif, Mrpl16, Mrpl28, Mrps35, Msmo1, Mtarc1, Mxd4,
Napa, Ncln, Ndfip1, Ndufa10l1, Ndufa5, Ndufs2, Nfe2l2, Nfib, Ninj1, Nipsnap3a, Nme2, Nptxr, Nr1h3, Nr1h4, Nrbp2, Nrep, Nt5e, Nudt4, Nudt7, Oaf, Oas1k, Optn, Os9, Osgin1, P4hb,
Pah, Pcca, Pck1, Pdia3, Pemt, Pgk1, Pgrmc2, Plbd1, Plbd2, Pmpca, Pnpla2, Pnrc1, Pon2, Ppa1, Ppm1a, Ppp2ca, Prelid1, Proc, Prph, Psma1, Psma2, Psma4, Psmb3, Psmb4, Psmb7,
Pts, Pttg1ip, Pxmp2, Pxmp4, Rdh11, Rdh16, Reep6, Retsat, RGD1565889, Rnase4, Rnasek, Rpl12, Rpl29, Rpl39, Rps17, Rpsa, RT1-Da, Sc5d, Scp2, Sdhb, Sdhd, Selenow, Sephs2, Serpina3m, Serping1,
Sert1, Shfl, Sigmar1, Slc16a1, Slc22a1, Slc22a18, Slc25a10, Slc25a25, Slc25a30, Slc27a2, Slc38a2, Slc6a13, Slco2b1, Smim14, Smpd1, Snrpb, Snw1, Sod2, Son, Sparc, Srd5a1, Ssr3, Stard10, Stbd1, Sts,
Suclg1, Sult1b1, Sult1e1, Swi5, Tars1, Tbca, Tfrc, Tmed7, Tmem150a, Tmem205, Tmem97, Tmem98, Tprg1l, Tpt1, Trap1, Trappc13, Tsc22d1, Tspan12, Ube2b, Ubl3, UGT1A6, Ugt2b15, Upb1, Vegfa, Vmp1,
Vtn, Wbp1l, Wbp2, Wfdc2, Yipf1, Zfp36l1

Gene set: Enoxacin-100 mg/kg in Corn Oil-Rat-Liver-0.25d
